Organism: Homo sapiens
Source: Harmonizome dataset Carcinogenome Chemical Perturbation Carcinogenicity Signatures
Set type: small molecule perturbation
Association: gene-small molecule perturbation associations by differential expression of gene following small molecule perturbation
Measurement: gene expression by L1000 assay

Increased expression (8):
MAMLD1, CCL2, ZNF318, TIAM1, NNT, UBR7, MCUR1, MLLT11

Decreased expression (13):
- CCNB1 (cyclin B1)
- KIF14 (kinesin family member 14)
- ZDHHC6 (zDHHC palmitoyltransferase 6)
- RPS6KA1 (ribosomal protein S6 kinase A1)
- NR2F6 (nuclear receptor subfamily 2 group F member 6)
- CYCS (cytochrome c, somatic)
- CD81 (CD81 molecule)
- PSMB8 (proteasome 20S subunit beta 8)
- SGK1 (serum/glucocorticoid regulated kinase 1)
- CHIC2 (cysteine rich hydrophobic domain 2)
- KRT14 (keratin 14)
- UBE3C (ubiquitin protein ligase E3C)
- PSMB9 (proteasome 20S subunit beta 9)

Set: CRCGN017_MCF10A.WT.HP_24H:F02
beta-carotene 17.0 um perturbation at 24 h in MCF10A.WT.HP (Carcinogenome)
